Gene list: Methylthiouracil_NCI-H2122
Species: Homo sapiens
Database: Harmonizome dataset Tahoe Therapeutics Tahoe 100M Perturbation Atlas
Description: Methylthiouracil perturbation in NCI-H2122 cell line (Tahoe Therapeutics)
Set type: drug perturbation
Association: gene-drug perturbation associations by differential expression of gene following drug perturbation
Measurement: gene expression by RNA-seq

Increased expression (100):
- HSP90B1 (heat shock protein 90 beta family member 1)
- VIM (vimentin)
- TRIO (trio Rho guanine nucleotide exchange factor)
- NDRG1 (N-myc downstream regulated 1)
- NKD1 (NKD inhibitor of Wnt signaling pathway 1)
- PABPC1 (poly(A) binding protein cytoplasmic 1)
- DCBLD2 (discoidin, CUB and LCCL domain containing 2)
- GAPDH (glyceraldehyde-3-phosphate dehydrogenase)
- FLNB (filamin B)
- ROBO2 (roundabout guidance receptor 2)
- GBE1 (1,4-alpha-glucan branching enzyme 1)
- SBF2 (SET binding factor 2)
- ERRFI1 (ERBB receptor feedback inhibitor 1)
- P4HA1 (prolyl 4-hydroxylase subunit alpha 1)
- EEF2 (eukaryotic translation elongation factor 2)
- KMT2E (lysine methyltransferase 2E (inactive))
- HSP90AB1 (heat shock protein 90 alpha family class B member 1)
- NAMPT (nicotinamide phosphoribosyltransferase)
- NAV2 (neuron navigator 2)
- COPA (coat protein complex I subunit alpha)
- FAM13A (family with sequence similarity 13 member A)
- FNDC3B (fibronectin type III domain containing 3B)
- P4HB (prolyl 4-hydroxylase subunit beta)
- PDE10A (phosphodiesterase 10A)
- LDHA (lactate dehydrogenase A)
- SERPINE1 (serpin family E member 1)
- NPM1 (nucleophosmin 1)
- CANX (calnexin)
- EZR (ezrin)
- MYH9 (myosin heavy chain 9)
- MSI2 (musashi RNA binding protein 2)
- TPM3 (tropomyosin 3)
- PLOD2 (procollagen-lysine,2-oxoglutarate 5-dioxygenase 2)
- HOOK2 (hook microtubule tethering protein 2)
- CEMIP (cell migration inducing hyaluronidase 1)
- SLC2A3 (solute carrier family 2 member 3)
- HSPA5 (heat shock protein family A (Hsp70) member 5)
- GPHN (gephyrin)
- PTMA (prothymosin alpha)
- MMAB (metabolism of cobalamin associated B)
- RBPJ (recombination signal binding protein for immunoglobulin kappa J region)
- SLTM (SAFB like transcription modulator)
- GLG1 (golgi glycoprotein 1)
- SRRM2 (serine/arginine repetitive matrix 2)
- NF1 (neurofibromin 1)
- JARID2 (jumonji and AT-rich interaction domain containing 2)
- CALU (calumenin)
- MYOF (myoferlin)
- UBR5 (ubiquitin protein ligase E3 component n-recognin 5)
- PGK1 (phosphoglycerate kinase 1)
- MAML2 (mastermind like transcriptional coactivator 2)
- GOLGA2 (golgin A2)
- MYCBP2 (MYC binding protein 2)
- ATXN1 (ataxin 1)
- COL6A3 (collagen type VI alpha 3 chain)
- STC1 (stanniocalcin 1)
- RPS3 (ribosomal protein S3)
- RPL37A (ribosomal protein L37a)
- KDM4C (lysine demethylase 4C)
- FRMD5 (FERM domain containing 5)
- TTC3 (tetratricopeptide repeat domain 3)
- RAB7A (RAB7A, member RAS oncogene family)
- ACTG1 (actin gamma 1)
- GOLGA4 (golgin A4)
- BRAF (B-Raf proto-oncogene, serine/threonine kinase)
- RERE (arginine-glutamic acid dipeptide repeats)
- PMEPA1 (prostate transmembrane protein, androgen induced 1)
- HNRNPA1 (heterogeneous nuclear ribonucleoprotein A1)
- ADAMTS6 (ADAM metallopeptidase with thrombospondin type 1 motif 6)
- SMAD3 (SMAD family member 3)
- PAPOLA (poly(A) polymerase alpha)
- AP3B1 (adaptor related protein complex 3 subunit beta 1)
- ARRDC3 (arrestin domain containing 3)
- NEDD4L (NEDD4 like E3 ubiquitin protein ligase)
- ACBD3 (acyl-CoA binding domain containing 3)
- RBM39 (RNA binding motif protein 39)
- FBXL13 (F-box and leucine rich repeat protein 13)
- CALR (calreticulin)
- POTEF (POTE ankyrin domain family member F)
- IGF2BP3 (insulin like growth factor 2 mRNA binding protein 3)
- TAF15 (TATA-box binding protein associated factor 15)
- MED13L (mediator complex subunit 13L)
- BRWD1 (bromodomain and WD repeat domain containing 1)
- SLC38A2 (solute carrier family 38 member 2)
- NOP58 (NOP58 ribonucleoprotein)
- CRIM1 (cysteine rich transmembrane BMP regulator 1)
- ZNF292 (zinc finger protein 292)
- SRSF11 (serine and arginine rich splicing factor 11)
- PTGES2 (prostaglandin E synthase 2)
- EIF2AK3 (eukaryotic translation initiation factor 2 alpha kinase 3)
- BRD2 (bromodomain containing 2)
- RPS19 (ribosomal protein S19)
- ADAM9 (ADAM metallopeptidase domain 9)
- RPS20 (ribosomal protein S20)
- MORF4L1 (mortality factor 4 like 1)
- IGF2BP2 (insulin like growth factor 2 mRNA binding protein 2)
- RBM26 (RNA binding motif protein 26)
- ADAM17 (ADAM metallopeptidase domain 17)
- INTS6 (integrator complex subunit 6)
- ACTN4 (actinin alpha 4)

Decreased expression (100):
ITGA2 BACE2 MYO1E LMO7 LAMB3 SEMA3C LAMC2 KATNBL1 ANTXR2 NR3C1 ATOSA CEACAM6 RBM47 SVIL GRB10 PHLDB2 NPEPPS SYNE2 S100A9 RICTOR SMURF1 PTPN12 F3 MACC1 GRAMD2B
ABHD17C MAST4 TMCC3 RNF213 VCAN BZW1 PLAUR TXNRD1 RAB11FIP1 LIMCH1 TM4SF1 CEACAM5 PRDM1 OSMR ATP2C2 ZNF217 CLDN4 ANXA2 PRSS23 GRAMD1B FOXO1 KCNH8 SMOC1 ERO1A LPP
GLIS3 HSP90AA1 CSGALNACT1 IGF1R BASP1 TXNIP SLC6A14 ERBIN DSG2 PNRC1 SLC25A37 FOXO3 MYO5C IFI16 WARS1 F11R ARHGAP21 XRCC5 PITPNC1 PDE4D BAZ1A KRT17 TMEM87A CP CLIP1
KYNU CBFA2T2 DENND2C CPEB4 MAGI2 S100A10 SERINC1 CUX1 SLC38A1 TJP1 NUFIP2 ZFAND6 AHNAK WSB1 PLS3 TMSB10 TPM4 RAB22A VCL ADNP ELF3 PTPRM UBE2E2 ANKRD12 S100A11
